# Up-regulated Genes In Cerebellum Of 6 Wk ATXN2Q127 Mice E-MTAB-6293

Organism: Mus musculus
Source: Enrichr library HDSigDB Mouse 2021
Set type: gene signatures collected for Huntington's disease research
Resource: https://www.hdinhd.org/

Genes (77):
- Adamts19 (ADAM metallopeptidase with thrombospondin type 1 motif 19)
- Adcyap1 (adenylate cyclase activating polypeptide 1)
- Ankrd34c (ankyrin repeat domain 34C)
- Arhgap15 (Rho GTPase activating protein 15)
- Arhgap40 (Rho GTPase activating protein 40)
- Arhgdib (Rho, GDP dissociation inhibitor beta)
- Atf3 (activating transcription factor 3)
- Basp1 (brain abundant, membrane attached signal protein 1)
- Bid (BH3 interacting domain death agonist)
- Btg2 (BTG anti-proliferation factor 2)
- C1qa (complement component 1, q subcomponent, alpha polypeptide)
- Casp3 (caspase 3)
- Cdh9 (cadherin 9)
- Chac1 (ChaC, cation transport regulator 1)
- Chrm5 (cholinergic receptor, muscarinic 5)
- Clec7a (C-type lectin domain family 7, member a)
- Coch (cochlin)
- Col16a1 (collagen, type XVI, alpha 1)
- Col24a1 (collagen, type XXIV, alpha 1)
- Colec10 (collectin sub-family member 10)
- Cplx4 (complexin 4)
- Cpne4 (copine IV)
- Efcab6 (EF-hand calcium binding domain 6)
- Etnk2 (ethanolamine kinase 2)
- Eya4 (EYA transcriptional coactivator and phosphatase 4)
- Fam240b (family with sequence similarity 240 member B)
- Fcer1g (Fc receptor, IgE, high affinity I, gamma polypeptide)
- Fgf10 (fibroblast growth factor 10)
- Galns (galactosamine (N-acetyl)-6-sulfatase)
- Galr1 (galanin receptor 1)
- Gap43 (growth associated protein 43)
- Gbp2b (guanylate binding protein 2b)
- Gfap (glial fibrillary acidic protein)
- Glra2 (glycine receptor, alpha 2 subunit)
- H2bc15 (H2B clustered histone 15)
- Has2 (hyaluronan synthase 2)
- Hrk (harakiri, BCL2 interacting protein (contains only BH3 domain))
- Hs3st2 (heparan sulfate (glucosamine) 3-O-sulfotransferase 2)
- Il23a (interleukin 23, alpha subunit p19)
- Kcns3 (potassium voltage-gated channel, delayed-rectifier, subfamily S, member 3)
- Krt77 (keratin 77)
- Lamc2 (laminin, gamma 2)
- Lhx2 (LIM homeobox protein 2)
- Ly86 (lymphocyte antigen 86)
- Mbl2 (mannose-binding lectin (protein C) 2)
- mt-Nd2 (NADH dehydrogenase 2, mitochondrial)
- mt-Nd6 (NADH dehydrogenase 6, mitochondrial)
- Mxra7 (matrix-remodelling associated 7)
- Nnat (neuronatin)
- Nol3 (nucleolar protein 3 (apoptosis repressor with CARD domain))
- Nppc (natriuretic peptide type C)
- Ntf3 (neurotrophin 3)
- Pappa (pregnancy-associated plasma protein A)
- Pik3r6 (phosphoinositide-3-kinase regulatory subunit 6)
- Pmf1 (polyamine-modulated factor 1)
- Pnma2 (paraneoplastic antigen MA2)
- Popdc3 (popeye domain containing 3)
- Prnd (prion like protein doppel)
- Qrfpr (pyroglutamylated RFamide peptide receptor)
- Rgs4 (regulator of G-protein signaling 4)
- Samd3 (sterile alpha motif domain containing 3)
- Sfrp4 (secreted frizzled-related protein 4)
- Slc44a5 (solute carrier family 44, member 5)
- Stat4 (signal transducer and activator of transcription 4)
- Susd2 (sushi domain containing 2)
- Tcim (transcriptional and immune response regulator)
- Tcp11 (t-complex protein 11)
- Tdrd5 (tudor domain containing 5)
- Timp1 (tissue inhibitor of metalloproteinase 1)
- Tmem179 (transmembrane protein 179)
- Tmem26 (transmembrane protein 26)
- Tmie (transmembrane inner ear)
- Tnfrsf8 (tumor necrosis factor receptor superfamily, member 8)
- Trem2 (triggering receptor expressed on myeloid cells 2)
- Uchl1 (ubiquitin carboxy-terminal hydrolase L1)
- Xkrx (XK related, X-linked)
- Xrcc3 (X-ray repair complementing 3)

Study: E-MTAB-6293
